Organism: Mus musculus
Source: Enrichr library HDSigDB Mouse 2021
Set type: gene signatures collected for Huntington's disease research
Resource: https://www.hdinhd.org/

Genes (385):
Fam169a, Itpr1, Kcnip2, Smap2, Aplp1, Gabrb1, Drd1, Serpinb9h, Gsto1, Prkar1a, S100a6, Vamp4, Rgs20, Icam5, Acy1, Scrn3, Acp2, Grk2, Ppp1r2, Gpd1, Mcat, Flnb, Hmgcs1, Hpca, Rps6ka2,
Enpp6, Mlf2, Rab3c, Snx12, Rap1gap, Pdpk1, Acot1, Dlgap2, Lzts3, Pars2, Dcakd, Snd1, Ppp3ca, Dnajb1, Cmtm4, Rgs7bp, Ddc, Pmm2, Nrgn, Lrrc7, Ppp1r9a, Acadm, Synpo, Th, Vcam1,
Pde1c, Crip2, Cep97, Dis3, Anp32b, Arhgef2, Shroom2, Ckap5, Pde4a, Hap1, Lcp1, Crtc1, Inpp5j, Syt12, Stard10, Nlrx1, Ccdc25, Sec61a1, Ccdc136, Elavl2, Anks1b, Pitpnm2, Camk4, Abhd14b, Tsnax,
Bola2, Gng4, Lmbrd2, Prkcb, Cdkl5, Nova1, Mtss2, Pdia6, Pafah1b3, Lmnb2, Cplx2, Gale, Rgs14, Psmd6, Actn2, Psme2, Hsd17b11, C1ql3, Itpka, Trim9, Gnal, Cacna1e, Prkra, Rin1, Pld3,
Acadvl, Pgam2, Tiam2, Plppr2, Tm9sf4, Sh2d5, Lingo3, Fech, Me2, Erlec1, Shmt2, Xpo4, Sema4a, Mink1, Lrrtm4, Trim46, Stx7, Scarb2, Fhit, Bcl11b, Champ1, Sipa1l3, Bag5, Gcn1, Rcn1,
Akap8, Cbr3, Ntrk3, Rictor, Cdk17, Dglucy, Gprin3, Ptbp1, Ptgds, Usp39, B2m, Ttc19, Ppp2r2a, Ahi1, Cmpk2, Bcr, Nup160, Gucy1a1, Cpne5, Tpd52l1, Pgm2, Sema7a, Pde1b, Txndc9, Thtpa,
Jcad, Actn1, Sacs, Lmo7, Sez6, Ublcp1, Ttpal, Ankrd63, Ndc1, Diaph2, Stx12, Pfas, Inf2, Picalm, Tpm4, Apmap, Rph3a, Ngef, Nucb2, Brinp1, Camkv, Krit1, Tapt1, M6pr, Phactr1,
Stoml2, Osbp2, Psme1, Spata2l, Grik2, Smpd4, Hspa13, Camkk2, Psd, Ppp3r1, Npl, Gaa, Rnpep, Slc25a18, Gng11, Asl, Mctp1, Slc30a3, Necab1, Rpl23a, Baiap2, Fbxo22, Fbxl16, Hs1bp3, Homer1,
Gpt, Ppp1r16b, Tmem132a, Agfg2, Mbp, Rpl36, Tmem9b, Lingo1, Pspc1, Tsn, Dnaja2, Zmpste24, Arpp21, Hsp90b1, Prkcd, L1cam, Amt, Syt6, Spryd7, Mcee, Gng2, Pitpnc1, Rgs9, Myh11, Macrod1,
Chkb, Camk2a, Mast1, Cpox, Sorbs1, Nbas, Cap1, Cap2, Aars2, Htra2, Snx17, Kcnj4, Tbc1d24, Pbrm1, Aldh1a7, Trim28, Necab2, Prodh, Gprasp1, Penk, Slc18a2, Hsdl2, Rdx, Ncdn, Sgta,
St8sia3, Ttyh1, Lpcat4, Timm29, Rab15, Osbpl8, Elp4, Dus3l, Fhl1, Impdh1, Mrps22, Rasgrp1, Ablim2, Sh3bgrl, Rpa2, Emb, Tjp2, Ptms, S100a16, Lmnb1, Kyat3, Adprh, Selenoo, Chmp1a, Cit,
Crym, Nanp, Uba2, Hacd2, Nisch, Pde2a, Prepl, Efhd2, Cyld, Smpd3, P2rx7, Ppp1r1b, Me1, Tmod1, Smc3, Actr3b, Hars2, Ubr3, Pitpnm3, Cd82, Adcy5, Rlbp1, Fam120c, Tmx1, Gria3,
Mri1, Strip2, Srr, Smarca4, Wipf3, Tacc1, Mast3, Cadm3, Stat1, Doc2a, Vamp1, Ephb6, Cryab, Rgs8, Luc7l2, Pdyn, Shank3, Dgki, Map3k5, Glo1, Adam10, Tesc, Vat1l, Zmym3, Fahd1,
Apoe, Gprin1, Nptxr, Golph3, Dab2ip, Dgkb, Vps26c, Raly, Gprasp2, Ptpn5, Arpp19, Clu, Rasgrp2, Cirbp, Nexn, Wfs1, C2cd2l, Camk2b, Cbx5, Lrrtm2, Slc4a4, Cnksr2, Gpm6b, Ctsb, Strn,
Psmd12, Itga3, Sgtb, Gabra4, Rraga, Ppp1r1a, Zc3hc1, Chat, Naxd, Pcp4l1, Ccm2, Thoc2l, Bod1, Dlgap3, Them6, Pde10a, Fdps, Pmm1, Gstt1, Aldh3a2, Ache, Cacna2d3, Dcxr, Rem2, Ppp4r4,
Pcsk1n, Hadhb, Srm, Akap12, Phyhip, Sorcs2, Camkk1, Trip12, Nt5e, Scn4b

Set: Differentially Expressed Proteins In The Striatum Of R6/2 Vs WT PXD008099
